Gene list: Htt Huntington's Disease mutation mouse GSE857 sample 2514
Species: Mus musculus
Database: Enrichr library Gene Perturbations from GEO
Study: GSE857
Set type: genes differentially expressed after knockdown, knockout, mutation or overexpression of the named gene
Resource: http://www.ncbi.nlm.nih.gov/geo/

Up-regulated or higher (299):
2900097C17RIK, 9530068E07Rik, Acot7, Actb, Actg1, Actr2, Acyp2, Ahi1, Akirin2, Akr1a1, Amfr, Anapc11, Anapc5, Ap1ar, Apod, Arf1, Arl2bp, Arl6ip1, Arxes2, Atad2b, Atp5c1-ps, Atp5f1a, Atp6v0c, Atp6v0e2, Atp6v1a,
Atp6v1c1, Atxn10, B2m, Basp1, BC017643, Bmi1, Btbd1, Cadps, Cbfb, Cbx4, Celf4, Chchd10, Chd4, Chuk, Clcn3, Clk1, Cltc, Cmpk1, Cnih1, Cox6c, Cox7b, Cpsf7, Cript, Csde1, Cstpp1,
Ctnnb1, Ctps1, Ctss, Dctn3, Ddx17, Ddx5, Dnaaf10, Dnaja1, Dock9, Dstn, Dync1i1, Dynll2, Dynlt1a, Eef1a1, Eid1, Eif1b, Eif3j1, Eif3k, Eif4a2, Epc1, Erdr1x, Fabp7, Fbl, Fkbp1b, Flot1,
Fmc1, Rufy3, Gaa, Gap43, Gapdh, Gdap1, Glrb, Glrx3, Gm11847, Gm14326, GM19558, Gm6570, Gnai2, Gnai3, Gnb1, Gng10, Gng3, Gng5, Golph3, Gpi1, Gps1, Grcc10, Gstp1, Guk1, H2-D1,
H2-Q7, Hdgf, Herc1, Hgs, Hif1a, Higd2a, Hint1, Hk1, Hmgn1, Hnrnph1, Hprt1, Hsp90aa1, Hsp90ab1, Hspa5, Hspa8, Hspe1, Htra2, Ifitm3, Igf2, Igf2bp2, Immt, Impa1, Impact, Inpp4a, Itm2b,
Kmt2e, Kpna3, Lamp1, Laptm4a, Lats2, Dld, Lmo7, Ly6a, Ly6c1, Macf1, Marchf6, Marchf7, Marcks, Matr3, Mdh2, Mir686, Mllt11, Morf4l1, Morf4l2, Mrpl27, Mrpl30, Mrps17, Mt3, Mtch2, Mycbp2,
Myl12a, Nap1l2, Ndfip1, Ndufab1, Ndufb5, Ndufs1, Necap1, Nipsnap2, Nptn, Nr2f1, Ociad1, Oga, Pafah1b1, Pcbp1, Pclo, Pcyox1, Peg3, Pgk1, Pgrmc1, Pip4p2, Pisd, Pja1, Plk3, Plppr2, Pls3,
Polr2a, Polr2m, Ppia, Ppp1cb, Ppp1cc, Ppp2cb, Ppp6r3, Prdx1, Prepl, Prkacb, Prkar1a, Prnp, Prpsap1, Psma3, Psma6, Psmb1, Psmc6, Psmd1, Ptgds, Ptpre, Ptpro, Rab18, Rab5a, Rac1, Rack1,
Rad21, Ranbp1, Rdx, Reep5, Retreg1, Rnasek, Rnf11, Rnf14, Rnf141, Romo1, Rpl10, Rpl10a, Rpl21, Rpl22l1, Rpl23a, Rpl3, Rpl41, Rpl7, Rps11, Rps24, Rps27rt, Rps28, Rps6, Rraga, Rragc,
Rsrp1, Rtn1, Scamp1, Scoc, Scx, Sdhaf1, Selenot, Serinc1, Serinc3, Sh3bgrl, Skp1, Slc12a2, Slc25a36, Slc25a4, Slc35b1, Slc6a15, Smarca2, Snap47, Snhg11, Snrpb, Snrpd2, Snx3, Sox2, Spop, Sptan1,
Sqstm1, Srsf11, Srsf5, Srsf6, Stmn2, Strn3, Stx12, Stx7, Stxbp1, Sumo1, Sumo3, Taf9-ps, Tceal9, Me1, Tmed7, Tmem165, Tnks2, Tomm34, Tpgs2, Tprg1l, Tspo, Tspyl4, Ttc3, Ttr, Tuba1a,
Tuba1b, U2af2, Ubb, Ubc, Ube2b, Ube2l3, Uchl1, Ugdh, Uqcrc2, Usf1, Usp48, Vbp1, Vps35, Vps41, Vps53, Xpr1, Ythdc1, Ywhag, Zfand5, Zfand6, Zfp644, Zfr, Zmynd11, Zwint

Down-regulated or lower (301):
Ldha Mt1 Rogdi Apbb1 P4hb Ghitm Hspa1a Fmnl1 Ncdn Plk2 Arhgef25 Ywhah Tmsb4x Vamp2 Apoe Atn1 Trim37 Sst Snap25 Rnf10 Nrsn1 Gad1 Slc32a1 Syt1 Actl6b
Tubb4a Prkaca Pcp4 Glo1 Igsf8 Micos10 Wfs1 Fth1 Gpr37l1 Septin11 Vamp1 Astn1 Cbx6 Vsnl1 Syt5 Ccl27b Nfe2l1 Hpca Cfl1 Atp2a2 Acyp1 Hpcal1 Atp1a1 R3hdm1 Mef2d
Arf5 Cltb Tspan7 Hba-a1 Pde1b Hmgcs1 Grin1 Ube2m Timm13 Dnm1 Cck Rhob Icam5 Dmtn Ptov1 Sparc Resp18 Tpt1 Rapgef4 Tubb5 Rps5 Rnf112 Sct Arhgdia Cox7c
Tyro3 Scd1 Clu Npy Kif1a Bhlhe40 Itm2c Bri3 Fbxw7 Cyfip2 Stx1a Ybx1 Grina Rasgrp2 Ypel3 Aamp Slc25a25 Gabra1 Ppp3r1 Csrp1 Rgs4 Cst3 Thy1 Rpl6 Mark2 Sez6
Per1 Ank3 Nnat Pfkl Septin5 Elob Gnb2 Aldoc Eef1a2 Pip5k1c Scn1b Cplx1 Eno2 Ap2a2 Eef2 Mfge8 Arpp19 Mast3 Cx3cl1 Nfix Sncb Cry2 Nptx1 Ramp1 Rpl34
Mlf2 Sparcl1 Ptms Plpp3 Ppp3ca Olfm1 Cdk5r1 Reln Rps2 Egr1 Arf3 Dbndd2 Sec14l1 Atp1a2 Fads1 Zfpm1 Ap1s1 Syt11 Epop Fscn1 Napb Ptprs Cdk5 Psd Git1
Pld3 Adcy2 Rock2 Ptprn Hbb-b2 Cox7a2 Chrm1 Rnf208 Rab7 Egr2 Aatk Syn2 Epn1 Oxt Cldn11 Agt Nr1d2 Ntsr2 Pea15a Rps16-ps2 Baiap2 Mt2 Tspan5 Prkcd Kalrn
Cplx2 Cacnb3 Stmn4 Bbln Rps23 Arhgap39 Gabra2 Pcdhga10 Tuba4a Hcrt Plekhb2 Inpp5j Nrgn Mal Nudt3 Kcnj11 Calb2 Penk Adgrl1 Ckb Clptm1 Csnk1g2 Nsf Rap1gds1 Klf9
Kif5c Fkbp1a Tubb3 Ppp2r5c Ndrg2 Prdx6b Efnb3 Tmem191 Mef2c Abr Syp Osbpl1a Nrep Nr4a1 Mobp Bcan Id2 Hbb-b1 Cntn1 Itpr1 Lmo4 Sez6l Ndrg3 Tmem119 Rpsa-ps10
Qdpr Atp1b2 Brk1 Spock2 Bin1 Lin7b Hba-a2 Adra2c Camk2a Hcn2 Map1lc3b Atp5if1 Gabbr1 Psap Ywhaz Atp2b2 Atp6v0a1 Ak1 Sirpa Dnajb5 Schip1 Htra1 Btbd3 Pfkm Cs
Pacsin1 Prkar1b Gm15772 Plp1 Prkcg Pcsk2 Slc6a9 Rgs14 Meg3 LOC674800 Rabac1 Dctn1 Camk2b Usp22 Ppp2r2b Tef Calm1 Mapk9 Mypop Sh3gl3 Cox6a2 Nisch Sgk1 Prkcb Dpp6
Efna3 Napa Sptbn2 Sowaha Hdac5 Ap2a1 Ndufa5 Map1lc3a Mbp Ca2 Dkk3 Dbi Cpne6 Rap1gap Ngef Copg1 Ugt8a Sod1 Dlg4 Dusp1 Dcaf12 Syngr1 Trak1 Kif5a Uqcrc1
